TOX4 HCT116 knockdown GSE56788
Homo sapiens, Enrichr library RNA-Seq Disease Gene and Drug Signatures from GEO

Study: GSE56788
Set type: genes differentially expressed between conditions of a GEO RNA-seq study
Resource: http://www.ncbi.nlm.nih.gov/geo/

Up-regulated or higher (496):
AC013461 ACIN1 ACLY ACSL3 ACTB ACTR2 ADGRE5 ADIPOR1 ADIPOR2 AHSA1 ALDOA ANKRD11 ANLN ANP32B ANP32E ANXA1 ANXA5 AP1G1 AP1S1 AP2A1 AP2B1 AP2M1 AP2S1 API5 APLP2
APP APRT ARCN1 ARF1 ARF4 ARHGAP11A ARHGDIA ARID1A ARL6IP1 ARPC2 ARPP19 ASPH ATAD2 ATP13A3 ATP1A1 ATP5F1A ATP5F1B ATP5MC1 ATXN7L3B AVL9 B2M BAG3 BAG6 BAZ2A BIRC5
BRK1 BSG BTBD1 BUB1 BUB3 BUD23 BZW1 BZW2 CACUL1 CALM1 CALM2 CALM3 CAMSAP2 CAP1 CAP2 CAPN2 CAPRIN1 CAST CBFB CBX1 CBX3 CCNA2 CCNB1 CCNF CCT5
CCT6A CCT7 CCT8 CD164 CDC25B CDK1 CDK16 CDK2AP1 CDKN1A CENPF CFL1 CHCHD2 CHD3 CHD4 CHMP1A CHPF CKAP5 CLTC CMPK1 CNOT1 CNOT6 COLGALT1 COPA CORO1C CPOX
CSDE1 CSE1L CTNNA1 CTNNAL1 CTNNB1 CTR9 CTSB CYB5R3 CYCS CYRIB DAZAP1 DAZAP2 DCAF7 DCP2 DDOST DDX1 DDX39A DDX3X DDX42 DDX5 DENND5A DEPDC1 DHRS2 DICER1 DLG5
DNMT1 DSC2 DSG2 DYNC1H1 ECT2 EFR3A EIF1AX EIF2AK4 EIF2S1 EIF4G1 EIF4G2 EIF5 EIF5A EIF5B ELOA ENO1 EPCAM EREG ERH ERO1A ETF1 EXOC5 FAM168B FAM3C FAT1
FBXO41 FEN1 FKBP1A FKBP3 FKBP4 FSCN1 FXR1 G3BP2 GAPVD1 GDF15 GFPT1 GHITM GLG1 GLO1 GMFB GNAS GNB1 GNB2 GOT1 GOT2 GRSF1 GSPT1 GTF2A1 H1-0 H1-10
H2AX H2AZ1 H3-3A H3-3B HAPSTR1 HAT1 HDAC2 HDGF HEXB HIF1AN HIPK1 HIPK3 HLA-A HLA-C HLTF HMGA2 HMGB1 HMGB2 HMGCS1 HMGN1 HMMR HNRNPA2B1 HNRNPD HNRNPF HNRNPK
HNRNPU HOXA9 HSP90AA1 HSP90AB1 HSP90B1 HSPA4 HSPA4L HSPD1 HSPE1 HSPH1 IARS2 IGF2BP3 ILF3 IMPDH1 INCENP IPO8 IPO9 ITGA2 ITGA6 ITGAV ITGB1 ITPRID2 JPT1 KDM1A KHDRBS1
KHSRP KIF1C KIF20A KIF23 KIF5B KLC1 KLF10 KPNA2 KPNB1 LAMC1 LAPTM4B LBR LDHA LDHB LDLR LIMA1 LIMK1 LMNB1 LRRC58 MACF1 MACROH2A1 MAP1LC3B MAP7D1 MAPK6 MAPRE1
MARCKSL1 MATR3 MAZ MCM4 MCM6 MCMBP MDH1 MET MFN2 MGAT4B MIF MKI67 MORF4L1 MORF4L2 MSI2 MSN MT-CO2 MT-CO3 MT-CYB MT-ND1 MT-ND4 MT-ND4L MT-ND5 MT-ND6 MTCL2
MTDH MTRNR2L12 MTRNR2L8 MTUS1 MYH9 MYL12A MYL12B MYL6 MYO6 NASP NCAPD2 NCAPD3 NCAPG NCKAP1 NDC1 NDUFB8 NDUFS1 NELFCD NEMP1 NIBAN2 NOMO1 NONO NOP56 NPEPPS NRBP1
NSD2 NT5E NTSR1 NUFIP2 NUMA1 NUP155 NUP160 NUP58 NUP88 NUSAP1 OAZ1 OTUD4 OXCT1 PABIR2 PAFAH1B1 PAK1 PAM PANK3 PARP1 PCBP1 PCM1 PCNA PDIA3 PDS5A PFKP
PFN1 PFN2 PGAM1 PGK1 PHC2 PHLDA1 PICALM PIGT PIK3CB PITRM1 PKN1 PKN2 PLBD2 PLK1 PLOD1 POLE3 POLR2A POLR2B PPIA PPIAP22 PPP1CB PPP1R15B PPP2R1A PPP2R5C PPP3CA
PPP3R1 PRC1 PRDX3 PRDX6 PRKAR1A PRRC2B PRRC2C PSMA4 PSMC5 PSMD1 PSMD12 PSMD2 PTBP2 PTBP3 PTGES3 PTMS PTTG1 PYGL QSER1 QSOX1 RAB10 RAB2A RAB7A RACGAP1 RAD21
RAD23B RALY RAN RANBP1 RANBP2 RB1 RBBP7 RBP1 REEP5 RGP1 RHOA RHOBTB3 RNF10 RNF43 RNPS1 RPL15 RPL22 RPN2 RPS24 RPS8 RRBP1 RRM1 RTN4 S100A10 S100A11
S100A16 SACK1H SEC23A SETD7 SF1 SF3B3 SFPQ SFXN1 SHCBP1 SLC25A3 SLC2A3 SLC38A2 SLC4A7 SMARCA4 SMARCC2 SMC1A SMC3 SMC4 SMN1 SMS SNRNP200 SOD1 SOX4 SPAG9 SPATS2L
SPTBN1 SREBF1 SRP14 SRRM1 STARD7 STIP1 STMN1 SUMO2 SUZ12 SZRD1 TAOK1 TCP1 TEAD1 TLN1 TMEM106C TMEM167A TMEM245 TMPO TMSB10 TNFRSF10B TNKS2 TNPO1 TOP1 TOP2A TPGS2
TPI1 TPM4 TPR TPX2 TRAPPC1 TRIP12 TSC22D1 TSLIG3A TUBB TUFM TWF1 TXN UBA1 UBC UBE2D3 UBE2I UBE2K UBE4A UBQLN1 UBQLN4 UBR5 UHMK1 UHRF1 USP22 USP47
USP9X VCAN VCL VDAC1 WASHC5 WDR1 XPO1 XRCC5 YAP1 YARS1 YBX1 YBX3 YES1 YWHAE YWHAG YWHAH YWHAQ YWHAZ ZDHHC2 ZDHHC20 ZFP91

Down-regulated or lower (496):
ABHD10, ACACA, ACAT1, ACO2, ACSS2, ACTN4, ADAM9, AGO2, AHCTF1, AHCY, AHCYL1, AHNAK, AIF1L, AK2, AKAP12, AKR1B1, ALDH18A1, ALDH1A3, ALYREF, AMZ2, ANO1, ANXA3, AP3S1, ARF6, ARMC6,
ATF4, ATP1B3, ATP2B4, AZIN1, B4GALT5, BCL2L1, BCLAF1, BCORL1, BMP4, BOD1, BRD2, C1QBP, C2CD5, CAD, CALD1, CANX, CAPZA1, CAPZB, CARM1, CASP2, CAV1, CAVIN1, CBX5, CBX6, CCDC117,
CCDC47, CCND1, CCNT1, CCT4, CD44, CDC20, CDC27, CDC42, CDC42EP1, CDCA7L, CDK2, CHUK, CIAO1, CIBAR1, CIZ1, CLNS1A, CLU, CLUH, CNN2, CNN3, COQ5, COQ8A, COX4I1, CPNE3, CPSF2,
CPT1A, CRABP2, CRK, CRLF3, CTDSP2, CUL4B, CYP24A1, CYP51A1, DAG1, DBN1, DCBLD2, DDB1, DDI2, DDIT4, DDR1, DDX10, DDX21, DDX6, DENR, DHX33, DHX37, DKK1, DMAC2, DNAAF5, DNAJA3,
DNAJB1, DNAJB6, DNAJC10, DNAJC5, DNAJC8, DNM2, DRG1, DUSP7, EARS2, EEF1A1, EEF1A1P5, EEF1B2, EEF1D, EEF1G, EEF2, EHBP1L1, EIF3CL, EIF3E, EIF3F, EIF3I, EIF3K, EIF3L, EIF4A1, EIF4A2, EIF4B,
EIF4H, ELAVL1, ELF3, ELK3, ELOVL5, EPN1, EPRS1, ERI1, ERRFI1, EZR, F2RL1, FARSB, FASN, FBL, FCF1, FLNA, FLNB, FLOT1, FTH1, FTL, G3BP1, G6PD, GALNT10, GANAB, GAPDH,
GART, GATD3, GCAT, GCN1, GDA, GDI2, GMPR2, GNPDA1, GPRC5A, GRPEL1, GSR, GSTP1, GTF3C5, HELLS, HINT1, HMGA1, HNRNPA1, HNRNPA3, HNRNPC, HNRNPDL, HNRNPUL1, HNRNPUL2, HSD17B12, HSPA1B, HSPA8,
HSPA9, HYOU1, ICE2, IDE, IFITM3, IMPA1, IMPDH2, INTS13, IQGAP1, IREB2, ISY1, ITPR3, JADE2, JPT2, KARS1, KIAA1671, KIF3B, KITLG, KPNA3, KRT18, KRT19, KRT8, LASP1, LMAN1, LMAN2,
LMNB2, LPGAT1, LRRC59, LRRC75A, LSR, LY6E, M6PR, MAGT1, MAL2, MAN2A1, MAP4, MAPKAPK3, MAT2A, MAT2B, MBTPS1, MCM2, MDH2, MDK, ME1, METAP1, MICB, MLEC, MOB1A, MOGS, MRPL10,
MRPL37, MRRF, MSMO1, MT-ND2, MT-ND3, MT1E, MTAP, MTHFD2, MTPN, MVP, MXRA7, MYADM, MYBBP1A, MYC, MYH10, MYO19, MYO5C, MYOF, NAA25, NACA, NAT10, NF2, NFAT5, NIFK, NIP7,
NME1, NME1-NME2, NOB1, NOC2L, NOLC1, NOTCH2, NPC2, NPM1, NQO1, NSFL1C, NT5C2, NUCKS1, NUCLEOLIN, NUDT21, NUDT3, ODC1, OTUB1, PABPC1, PALM2AKAP2, PAPOLA, PCK2, PDCD11, PDIA4, PDPR, PEG10,
PES1, PGRMC2, PHB1, PHB2, PHGDH, PHLDB2, PKM, PLAU, PLEC, PLEKHB2, PLIN3, PMP22, PNPLA6, POLDIP2, POLDIP3, POLR1B, POLR1F, POP1, PPIB, PPRC1, PRELID1, PRF1, PRKACB, PRKDC, PRPF19,
PRPF8, PTBP1, PTK2, PTMA, PTMAP5, PTPN11, PTPRF, PTTG1IP, PYCR1, PYGB, RABL6, RAC3, RACK1, RANGAP1, RAP1GAP2, RASSF3, RAVER1, RBBP4, RBM3, RCC2, RHOF, RMND5A, RPA1, RPIA, RPL10,
RPL10A, RPL12, RPL13, RPL13A, RPL14, RPL17, RPL18, RPL18A, RPL19, RPL23, RPL24, RPL26, RPL27, RPL28, RPL29, RPL3, RPL31, RPL35A, RPL36, RPL37A, RPL4, RPL41, RPL5, RPL6, RPL7,
RPL7A, RPL8, RPL9P8, RPLP0, RPS12, RPS14, RPS16, RPS18, RPS2, RPS20, RPS27A, RPS2P5, RPS3, RPS3A, RPS5, RPS6, RPSA, RRM2, RRP12, RSL24D1, RUVBL1, RUVBL2, S100A14, S100A4, S100A6,
SARS1, SAV1, SCD, SDHB, SEC23IP, SELENOI, SEMA6B, SEPHS1, SERPINH1, SET, SGTA, SHC1, SHMT2, SHTN1, SIAE, SKA3, SKP1, SLC12A2, SLC16A1, SLC19A1, SLC1A3, SLC25A10, SLC25A22, SLC25A32, SLC25A6,
SLC30A9, SLC39A10, SLC39A14, SLC39A6, SLC3A2, SLC7A1, SLC7A5, SMARCA5, SMARCC1, SMC5, SMIM15, SMN2, SNRPB, SORD, SOX9, SPTLC2, SQSTM1, SRP72, SRSF6, SRXN1, SSR1, STC2, STT3A, STXBP5, SUCLG2,
SUPT16H, SUPT4H1, SYNGR2, TAX1BP1, TCEA1, TCOF1, TEX261, TFAM, TFDP1, TFRC, TGM2, THBS1, THOC2, THOC6, TIMM13, TIMM17A, TM4SF18, TM9SF4, TMBIM6, TMED10, TMED2, TMED9, TMEM33, TNFRSF21, TNRC6A,
TOB2, TOMM20, TOX4, TPD52, TPD52L2, TPM2, TPM3, TRAF7, TRAM1, TRIM28, TRMT112, TRUB1, TSPAN5, TTLL4, TUBA1B, TUBA1C, TXNDC5, TXNRD1, UBB, UBE3C, UBFD1, UBP1, UMPS, UNC45A, UNG,
UQCRC2, USP10, USP39, VANGL1, VCP, VDAC2, VDAC3, VEZF1, VTI1B, WARS1, WASF2, WDR36, WDR5, XPOT, XRCC6, YTHDF3, YWHAB, ZHX1, ZKSCAN1, ZMPSTE24, ZNF704
